Organism: Homo sapiens
Source: Enrichr library LINCS L1000 Chem Pert
Set type: genes differentially expressed after treatment with a drug or compound
Resource: https://clue.io/

Up-regulated or higher (142):
- LDOC1 (LDOC1 regulator of NFKB signaling)
- HSPB8 (heat shock protein family B (small) member 8)
- IFI27 (interferon alpha inducible protein 27)
- KLF4 (KLF transcription factor 4)
- ADGRG1 (adhesion G protein-coupled receptor G1)
- RGS1 (regulator of G protein signaling 1)
- STK38L (serine/threonine kinase 38 like)
- LTB (lymphotoxin beta)
- SULF1 (sulfatase 1)
- SC5D (sterol-C5-desaturase)
- H2BC12 (H2B clustered histone 12)
- MYL9 (myosin light chain 9)
- TPP1 (tripeptidyl peptidase 1)
- LCN2 (lipocalin 2)
- SLC2A3 (solute carrier family 2 member 3)
- CYP51A1 (cytochrome P450 family 51 subfamily A member 1)
- ANXA4 (annexin A4)
- TNIP1 (TNFAIP3 interacting protein 1)
- ABCC3 (ATP binding cassette subfamily C member 3)
- DSP (desmoplakin)
- CFB (complement factor B)
- ENTPD1 (ectonucleoside triphosphate diphosphohydrolase 1)
- TPM1 (tropomyosin 1)
- MEF2C (myocyte enhancer factor 2C)
- RAB5B (RAB5B, member RAS oncogene family)
- CYP4B1 (cytochrome P450 family 4 subfamily B member 1)
- LDLR (low density lipoprotein receptor)
- IRF7 (interferon regulatory factor 7)
- TMEM45A (transmembrane protein 45A)
- TRIM22 (tripartite motif containing 22)
- NEAT1 (nuclear paraspeckle assembly transcript 1)
- GJA1 (gap junction protein alpha 1)
- CEACAM6 (CEA cell adhesion molecule 6)
- RASSF2 (Ras association domain family member 2)
- EBP (EBP cholestenol delta-isomerase)
- IDS (iduronate 2-sulfatase)
- ORAI3 (ORAI calcium release-activated calcium modulator 3)
- YPEL5 (yippee like 5)
- GADD45B (growth arrest and DNA damage inducible beta)
- HPGD (15-hydroxyprostaglandin dehydrogenase)
- GCNT3 (glucosaminyl (N-acetyl) transferase 3, mucin type)
- SQSTM1 (sequestosome 1)
- BTG1 (BTG anti-proliferation factor 1)
- KDM3A (lysine demethylase 3A)
- HACD1 (3-hydroxyacyl-CoA dehydratase 1)
- SAT1 (spermidine/spermine N1-acetyltransferase 1)
- ATF3 (activating transcription factor 3)
- ERG28 (ergosterol biosynthesis 28 homolog)
- TSC22D3 (TSC22 domain family member 3)
- BNIP3L (BCL2 interacting protein 3 like)
- DNAJB9 (DnaJ heat shock protein family (Hsp40) member B9)
- LXN (latexin)
- DHCR24 (24-dehydrocholesterol reductase)
- MYH11 (myosin heavy chain 11)
- TUBB2A (tubulin beta 2A class IIa)
- CTSE (cathepsin E)
- FOLR1 (folate receptor alpha)
- DHCR7 (7-dehydrocholesterol reductase)
- INSIG1 (insulin induced gene 1)
- SPINT1 (serine peptidase inhibitor, Kunitz type 1)
- EFNA1 (ephrin A1)
- PRAF2 (PRA1 domain family member 2)
- RAB11FIP1 (RAB11 family interacting protein 1)
- H2AC6 (H2A clustered histone 6)
- ISCU (iron-sulfur cluster assembly enzyme)
- IFIT3 (interferon induced protein with tetratricopeptide repeats 3)
- NMRK1 (nicotinamide riboside kinase 1)
- ITGAM (integrin subunit alpha M)
- GPC4 (glypican 4)
- CFLAR (CASP8 and FADD like apoptosis regulator)
- RABAC1 (Rab acceptor 1)
- ADIRF (adipogenesis regulatory factor)
- GRN (granulin precursor)
- KLK10 (kallikrein related peptidase 10)
- DRAM1 (DNA damage regulated autophagy modulator 1)
- PDZK1IP1 (PDZK1 interacting protein 1)
- NUPR1 (nuclear protein 1, transcriptional regulator)
- NPC1 (NPC intracellular cholesterol transporter 1)
- GDF15 (growth differentiation factor 15)
- SIK1 (salt inducible kinase 1)
- MUC1 (mucin 1, cell surface associated)
- RPS27L (ribosomal protein S27 like)
- CALB1 (calbindin 1)
- LEPROT (leptin receptor overlapping transcript)
- NCF2 (neutrophil cytosolic factor 2)
- MSMO1 (methylsterol monooxygenase 1)
- DDB2 (damage specific DNA binding protein 2)
- FDFT1 (farnesyl-diphosphate farnesyltransferase 1)
- MAGED2 (MAGE family member D2)
- GAA (alpha glucosidase)
- SCNN1A (sodium channel epithelial 1 subunit alpha)
- LSS (lanosterol synthase)
- H2BC5 (H2B clustered histone 5)
- TUBB2B (tubulin beta 2B class IIb)
- ZMAT3 (zinc finger matrin-type 3)
- F13A1 (coagulation factor XIII A chain)
- IFITM1 (interferon induced transmembrane protein 1)
- CTSS (cathepsin S)
- STXBP1 (syntaxin binding protein 1)
- MVP (major vault protein)
- OPTN (optineurin)
- GAS6 (growth arrest specific 6)
- VAT1 (vesicle amine transport 1)
- IFITM2 (interferon induced transmembrane protein 2)
- SQLE (squalene epoxidase)
- HLA-DQA1 (major histocompatibility complex, class II, DQ alpha 1)
- HMOX1 (heme oxygenase 1)
- SLC67A1 (solute carrier family 67 member 1)
- PF4 (platelet factor 4)
- KRT6A (keratin 6A)
- SLC6A14 (solute carrier family 6 member 14)
- KRT8 (keratin 8)
- IDI1 (isopentenyl-diphosphate delta isomerase 1)
- ARHGAP29 (Rho GTPase activating protein 29)
- MTSS1 (MTSS I-BAR domain containing 1)
- BTG2 (BTG anti-proliferation factor 2)
- DEFB1 (defensin beta 1)
- CELF2 (CUGBP Elav-like family member 2)
- ICAM1 (intercellular adhesion molecule 1)
- ZBTB18 (zinc finger and BTB domain containing 18)
- AMOTL2 (angiomotin like 2)
- TTC39A (tetratricopeptide repeat domain 39A)
- ISG15 (ISG15 ubiquitin like modifier)
- CXCL5 (C-X-C motif chemokine ligand 5)
- CD55 (CD55 molecule (Cromer blood group))
- TP53TG1 (TP53 target 1)
- FEZ1 (fasciculation and elongation protein zeta 1)
- SPATA20 (spermatogenesis associated 20)
- JAG1 (jagged canonical Notch ligand 1)
- SCD (stearoyl-CoA desaturase)
- PTN (pleiotrophin)
- HMGCS1 (3-hydroxy-3-methylglutaryl-CoA synthase 1)
- FDPS (farnesyl diphosphate synthase)
- BSDC1 (BSD domain containing 1)
- ACAT2 (acetyl-CoA acetyltransferase 2)
- CALCOCO1 (calcium binding and coiled-coil domain 1)
- CDKN1A (cyclin dependent kinase inhibitor 1A)
- S100A14 (S100 calcium binding protein A14)
- ABHD4 (abhydrolase domain containing 4, N-acyl phospholipase B)
- MX1 (MX dynamin like GTPase 1)
- WDR45 (WD repeat domain 45)
- IFI6 (interferon alpha inducible protein 6)

Down-regulated or lower (168):
ANP32A, ANP32E, APOBEC3B, ASF1B, ASPM, ASRGL1, ATAD2, AURKA, AURKB, BIRC5, BOP1, BRCA1, BUB1, CACYBP, CCNA2, CCNB2, CCNF, CCT5, CDC20, CDC25A, CDC45, CDC6, CDCA3, CDCA4, CDCA8,
CDK1, CDKN2C, CDKN3, CENPA, CENPF, CENPN, CENPU, CEP55, CHEK2, CKS1B, CKS2, CREG1, DBF4, DEK, DEPDC1, DLGAP5, DNAJC9, DONSON, DSCC1, DTL, EIF5, ENPP2, ESPL1, EXO1, EXOSC9,
EZH2, FABP5, FANCI, FBXO5, FEN1, FOSL1, FOXM1, GAL, GINS2, GTSE1, H2AX, H2AZ2, H4C3, HBE1, HELLS, HJURP, HMG20B, HMGB2, HMMR, HSPD1, IFRD2, ILF2, KIF11, KIF14, KIF15,
KIF18B, KIF20A, KIF23, KIF4A, LAMB1, LBR, LDHB, LMNB1, LMNB2, LTF, MAD2L1, MCAM, MCM10, MCM3, MCM4, MCM5, MCM6, MCM7, MELK, MKI67, MSX1, MYCBP, NCAPG, NCAPG2, NCAPH,
NDC80, NEIL3, NEK2, NPM3, NPTX2, NPY, NUSAP1, OIP5, PAICS, PARP2, PBK, PCLAF, PIMREG, PLAT, PLK1, PLK4, POLE2, POLR3K, PRC1, PRIM1, PSPH, PTTG1, RACGAP1, RAD54B, RANBP1,
RBP1, RFC2, RFC3, RFC4, RFC5, RHOBTB3, RRM1, RRM2, S100B, SCG5, SCGB1D2, SCGB2A1, SCGB2A2, SHCBP1, SIVA1, SKP2, SMAD1, SMC4, SPC25, SPDL1, SRSF3, SRSF6, STMN1, SUPT16H, TACC3,
TDP1, TK1, TMPO, TNC, TOP2A, TPX2, TRA2B, TRIP13, TTK, TYMS, UBE2C, UBE2S, USP1, VRK1, WNT5A, WWTR1, YKT6, ZWINT

Gene set: LJP005 MCF10A 24H-dovitinib-10
